Mycn OE mouse GSE6077 sample 40
Mus musculus, Enrichr library Gene Perturbations from GEO

Study: GSE6077
Set type: genes differentially expressed after knockdown, knockout, mutation or overexpression of the named gene
Resource: http://www.ncbi.nlm.nih.gov/geo/

Up-regulated or higher (252):
Acat1, Ahcy, Aldh1a7, Alyref, Anp32b, Apex1, Ass1, Atp5f1a, Atp5f1b, Atp5mc1, Atp5mc3, Atp5pb, Banf1, BC094435, Bex1, C1qbp, Ccnd2, Cct2, Cct5, Cct6a, Cdh1, Cdk1, Cdk4, Cdkn1c, Chchd1,
Chchd2l2, Cks1b, Cks2, Cldn6, Cnbp, Cox6b1, Cox7a2, Ctps1, Cyc1, Dek, Eef1b2, Eef1g, Eif3d, Eif3f, Eif3g, Eif3i, Eif4b, Eif5a, Emg1, Eno1b, Epcam, Erdr1x, Erh, Fau, Fbl,
Fbn2, Fdx1, Foxa1, Fstl1, Gapdh, Gas5, Gm10268, Gm10269, Gm10335, Gm10709, Gm11847, Gm12191, Gm12481, Gm12508, Gm13430, Gm16409, Gm5643, Gm6402, Gm6756, Gm8225, Got2, Gsta4, H19, H2ac23, H2ax,
H2az1, H3f3a, Hdgf, Hint1, Hmga1b, Hmgb1, Hmgb2, Hmgn1, Hmgn2-ps1, Hnrnpf, Hsp90aa1, Hsp90ab1, Hspa8, Hspd1, Hspe1, Idh2, Igf2, Impdh2, Ipo5, Isyna1, Lad1, Ldha, LOC100044627, LOC100503055, LOC100504949,
LOC630855, Lsm4, Mapk13, Mcm7, Mdh2, Mif, Mrpl12, Mrpl23, Mtm1, Mybbp1a, Naca, Nap1l1, Ndufb8, Ndufv2, Nhp2, Nme1, Nme2, Nop10, Nop56, Nop58, Npm1, Nsun2, Nt5dc2, Nucleolin, Nudt21,
Nutf2, Odc1, Pabpc1, Pabpc4, Paics, Park7, Pclaf, Pcna, Pebp1, Pgam1, Pgk1, Phgdh, Phpt1, Pkm, Plac1, Polr2l, Ppia, Prmt1, Psma4, Ptges3, Ptgr1, Ptma, Rack1, Ran, Ranbp1,
Rasl11b, Rbbp7, Rbm3, Rcc2, Rpl10, Rpl10a, Rpl11, Rpl12, Rpl13, Rpl13a, Rpl14, Rpl14-ps1, Rpl17-ps9, Rpl18, Rpl19, Rpl21, Rpl22, Rpl22l1, Rpl23a, Rpl24, Rpl26, Rpl27, Rpl27a, Rpl28, Rpl3,
Rpl34, Rpl35, Rpl35a, Rpl36, Rpl36al, Rpl36a, Rpl37a, Rpl37rt, Rpl38, Rpl4, Rpl41, Rpl6, Rpl7, Rpl7a, Rpl8, Rplp0, Rplp1, Rplp2, Rps10, Rps11, Rps12, Rps13, Rps15, Rps15a, Rps16-ps2, Rps17,
Rps18, Rps18-ps6, Rps2, Rps20, Rps21, Rps23, Rps24, Rps25, Rps26, Rps27a, Rps27l, Rps27rt, Rps3, Rps3a1, Rps5, Rps7, Rps8, Rps9, Rpsa, Ruvbl2, Selenoh, Serbp1, Set, Slc16a1, Slc25a3,
Smyd2, Snhg1, Snhg6, Snrpb, Snrpd2, Snrpe, Snrpg, Snu13, Srm, Ssrp1, Stmn1, Sumo2, Tcp1, Tecr, Tkt, Tomm20, Tpi1, Trim28, Tspan3, Tst, Tuba1b, Tubb5, Uqcr11, Uqcrc2, Uqcrfs1,
Ybx3

Down-regulated or lower (348):
1200016E24RIK, Abca3, Abhd17c, Abhd4, Ablim1, Ace, Acta2, Actb, Actc1, Actg1, Actn4, Actr2, Acvrl1, Adamts1, Adgre5, Adh1, Ager, Ahsp, Akap12, Alas2, Ankrd13a, Anxa2, Anxa3, Anxa5, Aplnr,
Apoe, App, Aqp1, Aqp5, Arhgdia, Arpc2, Arpc3, Arpc5, Atp11a, Atp5me, Atp6v0c, AU021092, AY036118, B2m, B4galt1, BC028528, Bcam, Bex2, Bgn, Bsg, C3, Ca2, Cald1, Calr, Calu,
Capns1, Cav1, Cav2, Cavin2, Cbr2, Ccl21a, Ccn2, Cd34, Cd74, Cd81, Cd93, Cd99, Cdh11, Cdh5, Cebpa, Chi3l1, Cldn18, Cldn5, Clic3, Clic4, Clptm1, Cnn2, Cnn3, Col13a1, Col1a1,
Col1a2, Col3a1, Col4a1, Col4a2, Col5a2, Col6a1, Col6a2, Col6a3, Crip2, Csrp1, Cst3, Scp2, Ctsc, Ctsd, Ctsh, Ctsl, Cxcl15, Cyb5r3, Cyp2f2, Dag1, Dlk1, Dpt, Dram1, Dusp6, Dynll1,
E430024C06RIK, Eef1a1, Lbp, Eif4h, Eln, Elovl5, Emcn, Emp2, Enpp2, Esam, Ets1, Ets2, F2r, Fabp5, Fbln5, Fbn1, Fermt2, Fhl1, Fkbp9, Fmo2, Fn1, Fth1, Ftl1, Fxyd5, Gabarap,
Gas6, Gimap4, GM3601, Gm4076, Gm5526, Gm6788, Gm7334, Gnai2, Gnas, Gnb2, Gng11, Gng5, Gpx1, Gpx3, Gpx4, Grn, Gsn, Gucy1a1, Gucy1b1, Gyg1, H1f0, Hba-a2, Hbb-b1, Hc, Hopx,
Hp, Hsd11b1, Hspa5, Hspb1, Icam2, Ier3, Ifitm1, Ifitm2, Ifitm3, Igf2r, Igfbp4, Igfbp6, Igfbp7, Inmt, Inpp5a, Isca1, Iscu, Isg20, Itm2a, Itm2b, Itm2c, Itpkb, Kdr, Lama4, Lamp1,
Laptm4a, Lcn2, Lgals1, Limch1, Lims1, LOC100503721, Lox, Lpcat1, Lrp10, Ly6a, Lyve1, Lyz1, Lyz2, Macf1, Malat1, Map1lc3a, Mapk3, Matn4, Mcam, Meg3, Mest, Mfap2, Mfap4, Mfge8, Mgp,
Mid1ip1, Mmp2, Mprip, Msln, Msn, Psap, Muc1, Mxra8, Myadm, Myh14, Myl6, Myl7, Myl9, Mylk, Myo1c, Napsa, Nfkbia, Nnat, Npc2, Nrep, Nrp1, Oat, Oaz2, Pakap, Palld,
Pdpn, Pecam1, Phlda1, Picalm, Plin2, Plk2, Plpp3, Pltp, Plxnd1, Podxl, Pon1, Postn, Ppib, Ppid, Ppp1r14c, Ppp1r3c, Prdx6, Prkar1a, Prnp, Prx, Ptms, Pmp22, Tns1, Rabac1, Rac1,
Ramp2, Rbp1, Rcsd1, Retnla, Rgcc, Rgs2, Rhoa, Rhob, Rnase4, Rnaset2a, Rpl17-ps10, Rpl31-ps17, Rpl39, Rps6-ps4, Rras, Rsu1, Rtl8a, Rtn4, S100a11, S100a16, S100a6, Saraf, Scd1, Scd2, Scgb1a1,
Scgb3a1, Scgb3a2, Scnn1a, Selenbp1, Selenop, Septin4, Serinc3, Serpinb6b, Serpine2, Serping1, Serpinh1, Sftpa1, Sftpb, Sftpc, Sftpd, Sh3bgrl3, Shisa5, Slc34a2, Slc39a8, Snrk, Snx17, Snx3, Socs2, Sox17, Sox18,
Sparc, Sparcl1, Spry1, Sptan1, Sptbn1, Sqstm1, Srebf1, Srgn, Tbx2, Tcf21, Tent5c, Tgfb1i1, Tgm2, Thbd, Tie1, Timp3, Tinagl1, Tjp1, Tmbim1, Tmbim6, Tmem176a, Tmem176b, Tmem37, Tmem50b, Tmsb10,
Tmsb4x, Tmt1a, Tpm4, Tprg1l, Tpt1, Trf, Tsc22d1, Tspan13, Tspan9, Tuba1a, Txndc5, Txnip, Ubb-ps, Ubc, Uba52, Upk3b, Vamp8, Vasp, Vim, Wnt2, Xbp1, Xist, Ypel3
